CPC015 MCF7 6H-azaperone-10.0
Homo sapiens, Enrichr library LINCS L1000 Chem Pert

Set type: genes differentially expressed after treatment with a drug or compound
Resource: https://clue.io/

Up-regulated or higher (26):
- TAF4 (TATA-box binding protein associated factor 4)
- PDE4DIP (phosphodiesterase 4D interacting protein)
- CHML (CHM like Rab escort protein)
- PCNA (proliferating cell nuclear antigen)
- YME1L1 (YME1 like 1 ATPase)
- CHAC1 (ChaC glutathione specific gamma-glutamylcyclotransferase 1)
- DNMT1 (DNA methyltransferase 1)
- TCF12 (transcription factor 12)
- DTNA (dystrobrevin alpha)
- NEU2 (neuraminidase 2)
- MLEC (malectin)
- BAG3 (BAG cochaperone 3)
- HSPA1L (heat shock protein family A (Hsp70) member 1 like)
- CLEC1B (C-type lectin domain family 1 member B)
- HNRNPA3 (heterogeneous nuclear ribonucleoprotein A3)
- SFRP1 (secreted frizzled related protein 1)
- JUN (Jun proto-oncogene, AP-1 transcription factor subunit)
- HAVCR1 (hepatitis A virus cellular receptor 1)
- ALDH9A1 (aldehyde dehydrogenase 9 family member A1)
- DBI (diazepam binding inhibitor, acyl-CoA binding protein)
- TXNRD1 (thioredoxin reductase 1)
- IFNGR1 (interferon gamma receptor 1)
- IL22RA1 (interleukin 22 receptor subunit alpha 1)
- TBC1D1 (TBC1 domain family member 1)
- TNFAIP8 (TNF alpha induced protein 8)
- ALDOA (aldolase, fructose-bisphosphate A)

Down-regulated or lower (11):
ZNF79, AKR1C1, ZNF783, ZNHIT2, ZNHIT3, CLDN18, PIK3R3, ADGRB3, FRZB, ZNHIT6, DEPDC1
